Elevated A-To-I Sites Adar3 GSE129142 1
Homo sapiens, Enrichr library RNAseq Automatic GEO Signatures Human

Study: GSE129142
Set type: genes differentially expressed between conditions of a GEO RNA-seq study

Up-regulated or higher (250):
AASDH ABHD14A-ACY1 AC006987.4 AC098826.5 AC241377.1 ACTG2 ADD3 ADGRE4P ADGRF1 ADGRF4 AF131216.1 AGTPBP1 AHR AL034550.1 AL161905.1 AMIGO2 ARFGAP3 ARHGEF26 ARHGEF6 ARL2-SNX15 ASAP2 ASB16 ATF7IP AURKAP1 BACH1
BDKRB2 BMPR1A BOC BTBD8 BTN1A1 C21orf91 C2orf72 CASP8 CATSPERZ CC2D2B CCL3L3 CCL5 CCNT1 CD24 CDK6 CDKN1A CEP170 CFAP206 CFH CHDH CICP3 CMAHP CMYA5 COL18A1 COL4A6
CORO1A CPAP CPD CRHR2 CSNK2A3 CT47A11 CTA-253N17.1 CTD-3214H19.4 CTSO CYFIP2 CYP2U1 CYRIA DACH1 DCC DDX60 DGCR5 DHX40P1 DMXL1 DNAH10 DNAJC6 E2F8 ESCO1 ETF1P2 EXOC1 FAM47E-STBD1
FAT4 FGGY FHIP2A FITM2 FMN2 FN1 FNIP1 FNIP2 GAGE12F GAGE12G GBP2 GIPC3 GLIPR1L1 GNG2 GNL3LP1 GNPDA1 GOLGA6A GOLGA8R GPR39 GTF2H2B GUCY1B1 HDAC9 HECW2 HERC5 HOXB9
HS6ST3 ICAM1 IDI2 IFI44 IFIH1 IFIT1 IFIT2 IFIT3 IFNAR1 IL7R IRAK2 ISG15 ISG20 ITGA2 ITGA6 ITGB8 ITPR1 JPH1 KATNAL2 KLF11 KRABD2 KSR1 LAPTM5 LBP LGALS4
LHX4 LRCH2 LRRN3 MAGEB6 MAOA MAST4 MBD5 MED23 MEGF10 MFSD2A MGAT5B MIB1 MICOS10-NBL1 MIS12 MSANTD4 MTG1 MYSM1 NAA11 NAV2 NBPF19 NLRP3 NNT NPR2 NPTXR NR2C2
NRG4 NSL1 NSUN3 OAS2 OASL PATL1 PCDHGA3 PCDHGB1 PCDHGB7 PIEZO2 PIGF PKP1 PLEKHA2 PMAIP1 POC5 POLR1B PPBP PPP1R3C PRDM1 PRSS23 PTX3 RARB RFPL2 RGN RHOBTB3
RNF169 RNF222 RP11-111H13.1 RP11-163E9.2 RP11-385D13.1 RP11-512M8.5 RP11-632K20.7 RP11-717K11.2 RP11-729L2.2 RP11-80H18.3 RPL15P3 RPL23AP81 RPL7P9 RPSAP9 RRM2B RSAD2 S100Z SAMD9L SLC26A3 SLC30A1 SMAD4 SMARCAD1 SMN2 SNX29P1 SORBS2
SP140 SPATA18 SPIN3 SPRY1 SPRY4 SRGAP3 STAG3L1 STAT1 STRIP1 SUCLG2 SULF2 SYNC SYTL3 TBC1D12 TBC1D20 TFAP2C TGFA TIGD7 TIMP3 TMEM150C TNF TNFAIP3 TP53INP1 TRGV5 TRIM61
TRPM7 TSPEAR TVP23C-CDRT4 UQCC4 WASHC2EP WDR25 ZBBX ZBTB24 ZBTB34 ZBTB41 ZC3HAV1 ZFHX2 ZFYVE16 ZNF17 ZNF184 ZNF33B ZNF417 ZNF572 ZNF697 ZNF79 ZNF80 ZNF846 ZNG1F ZRANB1 ZSCAN12

Down-regulated or lower (250):
AC006014.8, AC006509.7, AC008686.1, AC017081.1, AC017081.3, AC090498.1, AC092933.4, AC104534.3, AC110926.4, ACBD7, ADARB2, AFP, AL049794.1, ALG14, ALKBH7, AMER2, ANAPC1P1, AP000275.65, APOBEC3G, ARHGAP33, ARL11, ASRGL1, ATE1OSP, ATP5MF, AURKAIP1,
B4GALNT3, BAG3, BAHCC1, BORCS7, BRSK2, BTBD7P1, C16orf54, C1orf167, C5orf63, CCDC124, CCL28, CCN1, CCZ1B, CD177, CD300E, CD3G, CD99P1, CDA, CDHR4, CDKL1, CEP126, CEP164P1, CFAP107, CFAP210, CFAP68,
CFP, CHMP4BP1, CHRNA3, CNDP1, CNPY2, CRACR2A, CRX, CRYAB, CTC-281F24.5, CTC-493P15.2, CTD-2550O8.5, CTD-3074O7.11, CTD-3092A11.1, CXXC4, CYP1A1, CYP2S1, DBNDD2, DHDH, DNAH2, DNAJC2, DUSP8P5, DYNLL1, EEF1B2P6, EGR1, EGR3,
FAHD1, FAM50B, FAM74A4, FBXO17, FGFBP3, FLG2, FLT1, FOS, FOSB, FOXC1, FRMD4B, FTH1P11, FTH1P8, FUT2, GADD45B, GAGE2E, GARIN2, GDA, GGT6, GLT8D2, GPR75-ASB3, GPR85, GPS2, GRM1, GRM2,
H2AC6, H2BC26, HAND2, HNF4A, HNRNPA1P7, HOXA2, HOXC9, HOXD3, HSP90AA1, HSPA1A, HSPA1B, HSPA6, HSPB1, HSPE1, ID2, IL21R, INSYN1, ISLR2, JHY, JSRP1, KBTBD12, KCNN1, KRT42P, KYNUP3, LIPT2,
LRRC37A6P, LRRFIP1P1, LYPD1, MAGEA10, MAS1, MATK, MED11, MEIG1, MPIG6B, MRPL18, MRPL43, MRPL52, MS4A2, MS4A4E, MTCO2P12, MTND4P12, MTRNR2L11, MTRNR2L4, NANOG, NBL1, NDUFB3, NEDD8-MDP1, NIBAN3, NOVA2, NOX4,
NPIPA3, NPIPA5, NUGGC, OIP5, PALM, PASD1, PCSK5, PDZD9, PES1P2, PIGQ, PKP2, PMS2P10, PNLDC1, POLR2L, POP7, POPDC2, POU2F3, PPT2-EGFL8, PRELID3A, PRH1, PROX1, PSMC3IP, PYGM, RAB43, RASL11A,
RBFOX3, RBM22P2, RBM44, RDH12, REPS2, RGMA, RGR, RGS2, RHD, RIC3, RIPPLY3, RNFT2, RP11-10O17.1, RP11-113I24.1, RP11-153M3.1, RP11-196G11.1, RP11-209M4.1, RP11-244E17.1, RP11-278C7.1, RP11-382D8.5, RP11-435I10.4, RP11-468E2.2, RP11-512F24.1, RP11-678L1.1, RP11-680H20.1,
RP11-80H5.5, RP13-726E6.2, RP4-569D19.5, RP4-701O16.5, RP4-734P14.4, RP5-1021I20.4, RPL3P2, RPL4P6, RPL9P8, RXRA, SCN1A, SCNN1D, SDC3, SKIDA1, SKOR2, SKP1P1, SLC14A2, SLC26A4, SLC2A14, SLIRP, SLITRK2, SMIM11B, SMN1, SPDYE17, STBD1,
TAL1, TEAD2, TEDC1, TEX101, TINAGL1, TLL2, TMEM100, TNFRSF13C, TSPYL2, TUBBP1, UBB, VDAC1P8, VWA5B1, WNT16, XXBAC-BPG246D15.9, YIPF4, ZFAND2A, ZFP30, ZNF483, ZNF544, ZNF594, ZNF66, ZNF726, ZNF821, ZNG1C
